Gene set: Medroxyprogesterone acetate_H4
Species: Homo sapiens
Database: Harmonizome dataset Tahoe Therapeutics Tahoe 100M Perturbation Atlas
Description: Medroxyprogesterone acetate perturbation in H4 cell line (Tahoe Therapeutics)
Set type: drug perturbation
Association: gene-drug perturbation associations by differential expression of gene following drug perturbation
Measurement: gene expression by RNA-seq

Increased expression (100):
COL6A3 FN1 GAPDH TGFBI SERPINE1 LOX FAM13A AKAP12 FTH1 FNDC3B EEF1G LDHA HELZ EEF2 TNS3 P4HB PLOD2 RNF220 ABLIM3 GFPT2 NAV2 HIP1 ZNF395 BNIP3 GBE1
PKM MBNL1 SLC2A1 CTSB HIPK2 FNIP1 ZBTB38 PTPRD GLIS3 PRELID2 TFPI PPFIBP1 PFKP SLC7A2 PHF3 LOC112694756 SLC7A5 PDIA3 PGK1 PTPN1 FLNA FHIP1A ZMYND8 CCND3 GANAB
TRPS1 LENG8 NCOR2 MT1X MMP12 PLOD1 SLC2A3 ABL1 MYO1B SPRED1 APLP2 SH3BP4 PDK3 INSIG2 METTL15 MAP3K13 MBTPS1 CCDC102B MEF2A ADAMTS9 YBX3 SLC35F5 MPRIP UGP2 MIDEAS
DPY19L1 DYNC2H1 NFE2L1 SFXN1 MYOF SHC1 TGFB1 ATP13A3 PHC3 ACBD3 SLC6A4 LOXL2 ERO1A PIK3C2A CHD9 ERRFI1 RNGTT HMGA2 CD55 ARHGAP35 BCAR3 ITPR1 KLF9 ZNF292 PER1

Decreased expression (100):
- NALF1 (NALCN channel auxiliary factor 1)
- EXT1 (exostosin glycosyltransferase 1)
- IGFBP3 (insulin like growth factor binding protein 3)
- VIM (vimentin)
- HSP90B1 (heat shock protein 90 beta family member 1)
- ASPH (aspartate beta-hydroxylase)
- TMSB10 (thymosin beta 10)
- HSPA5 (heat shock protein family A (Hsp70) member 5)
- SEMA3A (semaphorin 3A)
- HLA-B (major histocompatibility complex, class I, B)
- IGFBP5 (insulin like growth factor binding protein 5)
- KCNMA1 (potassium calcium-activated channel subfamily M alpha 1)
- ZC3HAV1 (zinc finger CCCH-type containing, antiviral 1)
- SEMA5A (semaphorin 5A)
- NAV3 (neuron navigator 3)
- CD44 (CD44 molecule (IN blood group))
- ITGA2 (integrin subunit alpha 2)
- IQCJ-SCHIP1 (IQCJ-SCHIP1 readthrough)
- ANTXR2 (ANTXR cell adhesion molecule 2)
- TPM4 (tropomyosin 4)
- RABGEF1 (RAB guanine nucleotide exchange factor 1)
- SLC7A11 (solute carrier family 7 member 11)
- AHNAK (AHNAK nucleoprotein)
- PRSS23 (serine protease 23)
- FTL (ferritin light chain)
- CANX (calnexin)
- HS6ST3 (heparan sulfate 6-O-sulfotransferase 3)
- SMURF2 (SMAD specific E3 ubiquitin protein ligase 2)
- DST (dystonin)
- TRIO (trio Rho guanine nucleotide exchange factor)
- MYLK (myosin light chain kinase)
- PTPRK (protein tyrosine phosphatase receptor type K)
- PTMA (prothymosin alpha)
- TPT1 (tumor protein, translationally-controlled 1)
- NPAS2 (neuronal PAS domain protein 2)
- CALD1 (caldesmon 1)
- DTNA (dystrobrevin alpha)
- RPS8 (ribosomal protein S8)
- CALU (calumenin)
- RPS6KC1 (ribosomal protein S6 kinase C1)
- KCNQ5 (potassium voltage-gated channel subfamily Q member 5)
- JMJD1C (jumonji domain containing 1C)
- MAP1B (microtubule associated protein 1B)
- B2M (beta-2-microglobulin)
- ZFAND3 (zinc finger AN1-type containing 3)
- PDE4D (phosphodiesterase 4D)
- MT2A (metallothionein 2A)
- RRBP1 (ribosome binding protein 1)
- GRB10 (growth factor receptor bound protein 10)
- RPS6 (ribosomal protein S6)
- SCMH1 (Scm polycomb group protein homolog 1)
- CYP1B1 (cytochrome P450 family 1 subfamily B member 1)
- RIGI (RNA sensor RIG-I)
- CADM1 (cell adhesion molecule 1)
- P4HA2 (prolyl 4-hydroxylase subunit alpha 2)
- MKI67 (marker of proliferation Ki-67)
- PTK2 (protein tyrosine kinase 2)
- HNRNPA2B1 (heterogeneous nuclear ribonucleoprotein A2/B1)
- RPL31 (ribosomal protein L31)
- GARS1 (glycyl-tRNA synthetase 1)
- H3-3B (H3.3 histone B)
- ZBTB20 (zinc finger and BTB domain containing 20)
- TENM3 (teneurin transmembrane protein 3)
- MACF1 (microtubule actin crosslinking factor 1)
- PTGS2 (prostaglandin-endoperoxide synthase 2)
- ASH1L (ASH1 like histone lysine methyltransferase)
- CALM2 (calmodulin 2)
- NLGN1 (neuroligin 1)
- ZNF804A (zinc finger protein 804A)
- KYNU (kynureninase)
- CXCL8 (C-X-C motif chemokine ligand 8)
- NAP1L1 (nucleosome assembly protein 1 like 1)
- PARP14 (poly(ADP-ribose) polymerase family member 14)
- ARID4B (AT-rich interaction domain 4B)
- CLMP (CXADR like cell adhesion molecule)
- MYO10 (myosin X)
- RPS24 (ribosomal protein S24)
- BPTF (bromodomain PHD finger transcription factor)
- KPNB1 (karyopherin subunit beta 1)
- NRXN3 (neurexin 3)
- MKLN1 (muskelin 1)
- KDM3A (lysine demethylase 3A)
- TEAD1 (TEA domain transcription factor 1)
- TIMP1 (TIMP metallopeptidase inhibitor 1)
- COL12A1 (collagen type XII alpha 1 chain)
- HLA-A (major histocompatibility complex, class I, A)
- TXNRD1 (thioredoxin reductase 1)
- EIF1 (eukaryotic translation initiation factor 1)
- ATM (ATM serine/threonine kinase)
- USP34 (ubiquitin specific peptidase 34)
- LMNA (lamin A/C)
- CD63 (CD63 molecule)
- BRIP1 (BRCA1 interacting DNA helicase 1)
- CAPN2 (calpain 2)
- SQSTM1 (sequestosome 1)
- GNB1 (G protein subunit beta 1)
- PMAIP1 (phorbol-12-myristate-13-acetate-induced protein 1)
- TPTE (transmembrane phosphatase with tensin homology)
- LRRFIP1 (LRR binding FLII interacting protein 1)
- CDK14 (cyclin dependent kinase 14)
